CPC001 PC3 6H-cyclosporin a-10.0
Homo sapiens, Enrichr library LINCS L1000 Chem Pert

Set type: genes differentially expressed after treatment with a drug or compound
Resource: https://clue.io/

Up-regulated or higher (31):
CHST5, CCKBR, HMBS, SPPL2B, ZNF821, SLC29A1, CYP1A2, SLC30A10, SRC, FASTKD5, KCNK5, HNRNPH2, RPA2, ATP6V0A2, CDC42, NOTCH1, CNTN1, MVB12B, C5, ENSA, PLEKHH3, RFX1, CR2, SERPINB13, SLC38A7,
COA1, SNAPC3, PRX, IL6ST, PAGR1, LOXL1

Down-regulated or lower (17):
- ATP2B1 (ATPase plasma membrane Ca2+ transporting 1)
- ALDH4A1 (aldehyde dehydrogenase 4 family member A1)
- CD24 (CD24 molecule)
- AHNAK (AHNAK nucleoprotein)
- ZNHIT2 (zinc finger HIT-type containing 2)
- ZZEF1 (zinc finger ZZ-type and EF-hand domain containing 1)
- ZNF783 (zinc finger protein 783)
- NRCAM (neuronal cell adhesion molecule)
- ATXN7L1 (ataxin 7 like 1)
- DAP (death associated protein)
- TANK (TRAF family member associated NFKB activator)
- PHKB (phosphorylase kinase regulatory subunit beta)
- EMC7 (ER membrane protein complex subunit 7)
- BCR (BCR activator of RhoGEF and GTPase)
- FANCI (FA complementation group I)
- REX1BD (required for excision 1-B domain containing)
- ZNHIT6 (zinc finger HIT-type containing 6)
